# CPC006 SNGM 6H-curcumin-48.0

Organism: Homo sapiens
Source: Enrichr library LINCS L1000 Chem Pert
Set type: genes differentially expressed after treatment with a drug or compound
Resource: https://clue.io/

Up-regulated or higher (75):
- ACOX1 (acyl-CoA oxidase 1)
- AGER (advanced glycosylation end-product specific receptor)
- AKAP13 (A-kinase anchoring protein 13)
- ALG12 (ALG12 alpha-1,6-mannosyltransferase)
- ALG8 (ALG8 alpha-1,3-glucosyltransferase)
- AMHR2 (anti-Mullerian hormone receptor type 2)
- APMAP (adipocyte plasma membrane associated protein)
- ATP5PO (ATP synthase peripheral stalk subunit OSCP)
- BAZ2A (bromodomain adjacent to zinc finger domain 2A)
- BBLN (bublin coiled coil protein)
- BDH2 (3-hydroxybutyrate dehydrogenase 2)
- BTD (biotinidase)
- CD44 (CD44 molecule (IN blood group))
- CNOT7 (CCR4-NOT transcription complex subunit 7)
- COL4A3 (collagen type IV alpha 3 chain)
- DICER1 (dicer 1, ribonuclease III)
- DLGAP2 (DLG associated protein 2)
- DNTTIP2 (deoxynucleotidyltransferase terminal interacting protein 2)
- DUSP6 (dual specificity phosphatase 6)
- DVL1 (dishevelled segment polarity protein 1)
- EIF4B (eukaryotic translation initiation factor 4B)
- EPS15 (epidermal growth factor receptor pathway substrate 15)
- EPS8 (EGFR pathway substrate 8, signaling adaptor)
- ERG (ETS transcription factor ERG)
- EXT1 (exostosin glycosyltransferase 1)
- GABBR2 (gamma-aminobutyric acid type B receptor subunit 2)
- GOLGB1 (golgin B1)
- GPC1 (glypican 1)
- HNRNPA3 (heterogeneous nuclear ribonucleoprotein A3)
- HSP90B1 (heat shock protein 90 beta family member 1)
- HSPH1 (heat shock protein family H (Hsp110) member 1)
- HUNK (hormonally up-regulated Neu-associated kinase)
- HUS1 (HUS1 checkpoint clamp component)
- IFI44L (interferon induced protein 44 like)
- IGF1R (insulin like growth factor 1 receptor)
- IL16 (interleukin 16)
- IL27RA (interleukin 27 receptor subunit alpha)
- INF2 (inverted formin 2)
- INSL3 (insulin like 3)
- ITGB3 (integrin subunit beta 3)
- ITGB4 (integrin subunit beta 4)
- JUN (Jun proto-oncogene, AP-1 transcription factor subunit)
- KATNA1 (katanin catalytic subunit A1)
- KCNA10 (potassium voltage-gated channel subfamily A member 10)
- KCNA2 (potassium voltage-gated channel subfamily A member 2)
- LDB1 (LIM domain binding 1)
- LILRB3 (leukocyte immunoglobulin like receptor B3)
- MEIS3P1 (Meis homeobox 3 pseudogene 1)
- MTMR7 (myotubularin related protein 7)
- NBR1 (NBR1 autophagy cargo receptor)
- NPBWR2 (neuropeptides B and W receptor 2)
- NR2F6 (nuclear receptor subfamily 2 group F member 6)
- NR3C1 (nuclear receptor subfamily 3 group C member 1)
- NR3C2 (nuclear receptor subfamily 3 group C member 2)
- NRXN1 (neurexin 1)
- NSUN6 (NOP2/Sun RNA methyltransferase 6)
- PHC1 (polyhomeotic homolog 1)
- PHGDH (phosphoglycerate dehydrogenase)
- PKIG (cAMP-dependent protein kinase inhibitor gamma)
- PMP22 (peripheral myelin protein 22)
- PMPCA (peptidase, mitochondrial processing subunit alpha)
- PNLIPRP2 (pancreatic lipase related protein 2 (gene/pseudogene))
- PRAME (PRAME nuclear receptor transcriptional regulator)
- PRKCI (protein kinase C iota)
- PRPSAP2 (phosphoribosyl pyrophosphate synthetase associated protein 2)
- PTK2B (protein tyrosine kinase 2 beta)
- PTMA (prothymosin alpha)
- PTPRJ (protein tyrosine phosphatase receptor type J)
- RAD51C (RAD51 paralog C)
- RARB (retinoic acid receptor beta)
- SEC22B (SEC22 homolog B, vesicle trafficking protein)
- ST3GAL6 (ST3 beta-galactoside alpha-2,3-sialyltransferase 6)
- SUV39H1 (SUV39H1 histone lysine methyltransferase)
- UTP14A (UTP14A small subunit processome component)
- ZNF586 (zinc finger protein 586)

Down-regulated or lower (158):
DDB2, LINC01565, PYCR1, SRC, SOD2, RFX5, LINC00574, CCKBR, SLC3A2, ZNHIT6, DUSP7, PLXNB1, ALX3, ZNHIT2, ZNHIT3, COL9A2, PLS3, ZNF91, ASGR2, RFX1, CBX8, ACAT1, IER3, CACNG4, CREB1,
USP1, FAT1, ABCD3, IQGAP1, TMEM97, PLXDC1, ZNF83, SPINK2, SLC38A6, RIMS2, PSMC6, SPAG7, CXCL9, EGFR, DHRS2, JMJD6, SPN, ATP2C1, CEBPB, TRAM2, SLC22A5, KXD1, CCL5, POLR3F, SMYD3,
CCR9, NPEPL1, CARMIL1, CCDC33, RUVBL1, ADH5, HEG1, SORBS3, CCDC40, EPHX2, SRPK3, POLR2J, HEBP1, RPL18, NQO2, SLC29A1, CAPN9, SMNDC1, PPP1R14B, TP53BP1, POP5, GNPDA1, PSMA7, PLEKHH3, FKBP4,
SRGN, ARID5B, PLSCR3, SLC38A7, ZNF79, PPP1CA, EVL, STAT3, CA4, B3GALT1, DCP1A, CD3E, CCN2, EED, CLEC1B, DAB1, FMO2, ZNF783, ADCY2, ERC2, HDAC6, ADAM23, APIP, SIKE1, PLXNA1,
EIF1B, ABCG1, DNAH9, ZSCAN16, SQLE, PAGR1, CDC27, CAST, AMDHD2, CACNA1I, ZYX, CELF2, ESS2, GNL3L, SOX11, BNC2, ZNF821, SPPL2B, ZNF232, PODXL, ZSCAN12, CPOX, SNX13, USP14, RPL31,
PLSCR2, DBR1, ALPL, ABHD2, SERPINB13, SLC30A10, OR10J1, GABRR2, SLC17A2, CYTH1, DSG2, GPD2, GDI2, HLTF, PLSCR4, PLP1, SNAPC3, SSTR3, CEP83, EHMT1, SLC22A1, TFEB, RFPL2, ALDH3B1, BGN,
C5, DNAJC16, BRCA2, ZNF862, ACO2, HLF, BBS9, OXA1L
